GSE115421 Rosiglitazone sP1 Hs Adipocytes
Homo sapiens, Enrichr library Diabetes Perturbations GEO 2022

Study: GSE115421
Set type: genes differentially expressed in disease samples or models against controls
Resource: https://appyters.maayanlab.cloud/#/Gene_Expression_T2D_Signatures

Down-regulated or lower (203):
A2ML1, AADAC, ABCB11, ABCG1, ACACB, ACSL1, ACSS2, ACVR1C, ADAMTS15, ADAMTS18, ADAMTS9, ADCY5, ADGRF2P, ADGRG2, ADH1A, ADH4, ADIPOQ, ADRA1A, ANKHD1-EIF4EBP3, ANKRD45, ANO3, ANO5, AOC2, AOC3, AQP3,
AQP7, ASPNAT, AVPR1A, BBOX1, BCL2L14, BCLAF1P2, BLID, BSPRY, CA2, CA3, CALB2, CALCRL, CD36, CD52, CD96, CDH12, CDHR1, CDK3, CEACAM8, CEBPA, CFAP206, CIDEA, CIDEC, CITED1, CKMT1B,
CKMT2, CNTNAP3, CSAD, CSF2RA, CSNK2A3, CST2, CTAGE15, CXADR, CYP2D6, CYP4F12, DCDC2, DDO, DGAT2, DIO2, DOC2B, DTX4, DUSP9, ELOVL6, EPB42, F5, FABP3, FABP4, FABP5, FXYD3, G0S2,
GCOM1, GLDN, GLIS1, GNAL, GPD1, GPR34, GRIN2B, HCAR2, HES4, HMGCS1, HOPX, HP, HPR, HSPA6, IGSF11, IL1B, INPP5D, IRF8, ITIH1, ITIH5, KANK3, KCNIP2, KCNK3, KCNQ3, KLB,
KRT79, LAIR1, LGALS12, LGI4, LHCGR, LIPE, LPL, LRRC8B, LVRN, LY75-CD302, MCF2, MDGA2, MEIOB, MEST, MGAT3, MRAP, MYZAP, NEURL1, NNAT, NPIPB6, NRG4, NRROS, NUTM1, NUTM2E, NWD2,
OAS1, OASL, OR4F3, PALMD, PCDH19, PCDHA9, PCK1, PDE1B, PDK4, PDZD2, PFKFB1, PGBD3, PHACTR1, PIK3R6, PKP2, PLA2G2D, PLEKHG6, PLGLB2, PLIN1, PLIN4, PM20D1, PMP2, PPP1R1A, PPP1R1B, PRB3,
PRG4, PRKAR2B, PTGES3L-AARSD1, RET, RIMBP3B, RNF125, RSAD2, RXRG, SAA1, SAA2, SCD, SCGN, SCN4A, SEMA3G, SGK2, SLC10A6, SLC17A7, SLC1A3, SLC25A52, SLC35G5, SLCO4C1, SNX10, SORBS1, SPATA31A3, SPDYE5,
SPIB, SRCIN1, STON1-GTF2A1L, STOX1, STX11, SUCNR1, TAS2R30, TBC1D3I, TBC1D3L, TEX29, THRSP, TM7SF2, TMEM132C, TMPRSS5, TNMD, TPH1, TRHDE, TSHR, TSLP, TSPAN13, TSSK3, TSTD1, UCP2, USP17L2, USP50,
USP9Y, VN1R1, ZNF728
